Organism: Homo sapiens
Source: Enrichr library LINCS L1000 Chem Pert Consensus Sigs
Set type: genes differentially expressed after treatment with a drug or compound
Resource: https://maayanlab.cloud/sigcom-lincs/#/Download

Up-regulated or higher (245):
ACOX2, ACTN1, ADD3, ADGRE5, ADGRL2, ADM, AKT3, ALCAM, ALDOA, AP1M2, AQP5, ARHGEF3, ARMCX2, ASGR2, ASPM, ASS1, ATP1A1, ATP5MC2, AUTS2, AZGP1, BCL11A, BCL11B, BEX1, BPIFA1, BTBD2,
C7, CAMK2N1, CCK, CCL19, CCL20, CCNB1IP1, CCNG1, CCR5, CD2, CD3D, CD52, CD81, CDC42EP3, CDH13, CDH2, CDH3, CDK14, CDKN2A, CEMIP, CENPF, CGREF1, CHCHD7, CHI3L2, CHST1, CHST2,
CIRBP, CLDN10, CLEC11A, CNN1, COCH, COG7, CORO1A, CREB3L1, CX3CL1, CXCL12, CXCL13, CXCL9, CYBB, CYCS, DCTD, DEPP1, DGKZ, DNAJA3, DNM1L, DPYS, EIF4B, EIF5A, EPCAM, EPHA1, ETV1,
ETV5, FABP6, FBL, FCMR, FCN3, FHIT, FHL1, FHOD3, FLI1, FXYD6, GALNT3, GAPDH, GGPS1, GNA11, GNAQ, GPI, GPX1, GPX4, GTPBP8, GYPC, HACD1, HDAC9, HIGD2A, HNMT, IARS2,
ID4, IFI16, IFRD2, IGFBP2, IGFBP3, IGSF6, IKBKE, IKZF1, IL2RG, IL7R, IQGAP2, IRS2, ITGA4, ITGAE, KCNN2, KCNN4, KDM3A, KLF2, KLHDC3, KLK2, KLK3, KRCC1, KRT18, KYNU, LBH,
LDB2, LIMCH1, LTA4H, LXN, LY96, LYZ, MAFB, MAGEA3, MAGEA6, MAP2K5, MAP3K7CL, MAST4, MRPL23, MRPS33, MSLN, MSMB, MSRB2, MTA1, MUC5AC, MUC5B, MYC, MYH10, NDN, NEK2, NID1,
NKX3-1, NPAS2, NPDC1, NQO1, NR1H2, NREP, NT5DC2, NTS, NUCKS1, NUPR1, OLFM1, OXTR, PAN2, PBX1, PBX3, PHLDA1, PIK3CD, PIK3IP1, PITPNC1, PLAC8, PLCB1, PLEKHJ1, PLK1, PRKCH, PRMT1,
PRUNE2, PURA, RAB3B, RAD23B, RAP2A, RBM34, RGS10, RGS4, RGS5, RIMBP2, RIPOR2, RNASE6, RNASET2, RNF130, RNF187, RPL36, RPRM, RPS6KA3, RSL1D1, SELL, SH3BP4, SH3YL1, SINHCAF, SLC14A1, SLC25A6,
SLC4A1, SMYD2, SORBS2, SOX11, SPAG16, SPARC, SPINT2, SPRY4, SRD5A1, ST6GAL1, STAR, SULT1A1, SV2A, TARBP1, TBC1D4, TBX2, TFRC, TGM2, TKT, TLE5, TLR4, TMEM158, TMEM243, TMEM38B, TMOD1,
TNFAIP3, TNIP1, TNS1, TNS3, TOMM20, TRIB2, TRIM44, TSPOAP1, TXNDC9, UQCR10, USP14, VCAN, VEGFA, WFDC2, WNT5A, XYLT1, ZDHHC4, ZFAND1, ZNF274, ZYX

Down-regulated or lower (247):
BLNK, DR1, FBXW7, SLC30A1, TPSAB1, PERP, FEZ1, SEMA6A, KRT14, GNAS, COLEC12, KRT5, COMP, ODC1, MCL1, MYO1D, HIGD1A, GCG, MT1E, NAT1, ABHD3, HSPA2, HSP90AA1, COL17A1, PENK,
CDCA4, DNAJC6, SYBU, ITGB1BP1, PRSS3, KRT81, TENT5C, SCG5, FLG, IPO13, IFIT2, LYPD3, GPATCH8, IGF1, GRIA2, IL17RB, PCSK5, PCLAF, PSD3, ZFHX4, DLX5, NTRK2, PAX6, CIAPIN1, KAT2B,
FAM50A, CDH17, C1QTNF3, COL14A1, CREM, DAPK1, ADH5, CPA3, KRT2, AMDHD2, CTSK, LPAR1, GPM6B, KDM5D, MAP7, TBC1D12, SLBP, DUSP5, EGR1, CHN2, TPD52, HOXC6, RRAGC, PAPSS1, AQP1,
DCN, ATP1B3, NUDT9, FGFR1, OMD, TP53I3, NOVA1, SCGB2A2, SELENOP, ENPP4, HSPA8, ZNF586, LAMB1, IFI27, ZBTB20, IRX5, LAMA2, MT1M, CPB1, ADIRF, CGRRF1, SPOP, HSPA4L, CRABP2, LAP3,
IL1R1, AREG, MAST2, ZNF721, CEACAM6, GEM, SPP1, SCUBE2, ADAMTS5, ECI2, PDGFD, RCN2, GPM6A, RPS6KA5, ANK2, SCRG1, TUBB2A, RNASE1, CLDN1, PLAAT3, SYT1, VTCN1, JCHAIN, OLFML3, SH3BGR,
DSC3, MYO1B, MXRA5, SNAP25, ABCA8, PSME4, TPSB2, HECTD3, TTC39A, CHN1, PIR, GPR88, HOPX, AKR1B10, CXCL14, PUF60, RTN1, LAMP5, ABCC5, REG3A, MAN2A1, ADGRG6, NFKB2, ATP1A2, AP2B1,
ZEB1, PRDX1, PCNA, PPP4R3A, REG1B, FABP1, SAR1A, TPBG, PROCR, NAMPT, IGFBP6, MSX1, CDC20, RELN, SPINK5, PLAU, PNMA8A, JMJD6, S100P, PTPRD, FAM110B, IFI35, CLDND1, FGD6, MAMLD1,
SIK1, HSPA1A, KLK5, YWHAQ, RGS2, SIRT3, CBX1, MX1, SFN, SLC12A2, CFD, FRZB, NLGN4X, CASP10, SLC75A1, SAP30, PTGDS, ST18, BTG3, SPAG9, IDE, CASP7, SCGB1D2, TUBG1, HSPB8,
TAC1, ITSN1, S100B, ITGAM, SLC1A3, CRYAB, IFIT1, REG1A, MT1F, HPSE, DCLK1, PELI1, DSG1, F13A1, PGAM1, APOD, HOXB2, RAPGEF5, FGFR3, CDO1, TYMS, MDK, ANPEP, TGFBR3, PCDH9,
CLIC5, OLFML2B, HSPA9, OAS3, BAG2, SPON1, CD99, SRGN, PNP, TFF3, AVPI1, ADA, CDC45, SPINK1, EIF1AY, ERVMER34-1, ELOVL1, DSC1, ARL4A, ESR1, TUBB2B, MALL

Gene list: CP-945598
